MCF7 TOFACITINIB 1ΜM 24H
Homo sapiens, Enrichr library Sciplex Drug Perturbation Signatures 2025

Set type: genes differentially expressed after treatment with a drug or compound
Resource: https://jaspar.elixir.no/

Up-regulated or higher (499):
FOXO3, BRAF, S100A13, FOXA1, STOX2, PDS5B, MACROH2A1, ATP1B1, GOLGB1, H2BC15, STRN3, WDR37, TLN1, HDAC8, RAB3D, STK40, UGDH, TLK2, DENND1B, SMG1, ORC5, JUP, SASH1, ACOX1, SLA2,
DIP2C, SLC35E1, ZHX3, CDK19, HNRNPA2B1, FBXW7, SENP5, GNB1, PPP4R3A, THEM6, VGLL4, KRT19, SAE1, TMED10, NINJ1, RNF170, ARF1, COASY, HNRNPC, BMPR2, ANKRD12, GALNT11, FHIP1A, TRIM37, RMND5B,
WWOX, RPL34, ASXL2, UBE2K, BRF1, CLNS1A, SPTSSB, UBE2H, CPSF2, CERS6, USP43, PA2G4, RPRD1A, PRSS23, ARPP19, RCAN2, MACO1, SLC37A1, ARHGAP24, SPATS2, LUC7L3, SCARB1, KLF6, GINM1, HSPB1,
TPM1, VMP1, FREM2, MEGF9, BCAS3, SEC23B, YY1, LARGE1, CXXC5, POLR2A, FBL, USP4, OLA1, PTGES3, JARID2, DPEP2, GFRA1, SLC38A1, YARS1, DCAF6, ABHD18, SLC25A25, ARFGEF1, OSBPL9, UCP2,
SETD1B, ATXN1, IFT43, EPB41, CDKAL1, GREB1, ZNHIT1, MAN1A1, NRG3, SMG7, STK38, NPR2, MACF1, KCND3, HOMER1, ZFR, KDM5B, PRUNE2, MICU1, PTPN12, DPH6, GRB2, LARP1, TMEM41A, GPRC5A,
SULF2, FOSL1, EAPP, CD9, MED14, MYO1E, CCZ1B, HNMT, CCAR1, TPM4, TIAM1, SMG6, KRT8, RPRD2, PDE8A, PCNX1, GSPT1, MRPS34, TCF12, TBC1D15, TRPC4AP, BTF3L4, PLCXD3, SNF8, ATG14,
UBE3D, REEP3, IFT52, AQR, CIRSR, LCOR, RREB1, CHD1, CDK4, TMEM184B, DSCC1, BIRC6, TBC1D2B, CCT7, PPFIA1, THOC2, CMIP, MAGI3, PHKB, BPTF, HIVEP3, JMJD1C, ELOVL2, SREBF2, SGMS1,
VEGFB, YME1L1, FZR1, VCL, SLC25A43, SLC44A1, LTAP1, PRXL2A, CSPP1, PRR14L, TMEM64, GREB1L, FERMT2, ETFA, PELI1, EIF2AK3, LURAP1L, GATAD2B, COL4A5, XRN1, SERPINA3, NXNL2, ATP13A1, RSL24D1, TBC1D5,
RAPGEF2, SP3, ZNF106, CCSER1, LRRC58, FBXO22, TTC3, ILRUN, RABEP1, SCAPER, CIZ1, VPS45, RDH11, CAMKMT, EIF2AK1, CDK7, PRKRIP1, MDGA2, RMND1, MREG, MAST2, MDM2, NAA25, USP42, GALNT15,
CERT1, CENPK, MEIS1, AVL9, SCAF11, TUFT1, CERS4, SLC39A11, ABHD12, ELF2, NECAB1, ADNP, GPBP1L1, QPRT, ELOF1, ALG3, SIDT1, MTCH2, SFXN2, AP1G2, FBH1, LITAF, PSMA7, CALCR, YWHAZ,
JAK1, WASF2, SERINC5, SYNCRIP, DIP2B, NAV1, CREB1, NUCKS1, LNX2, RBFOX2, ABHD2, ZNF91, PACS1, CTBP2, WAC, NCKAP1, RPS4X, UBL4A, ARRDC1, THRB, RPS6KB1, CUX1, KDM4A, PTPN13, STC2,
SNED1, SPIRE1, PIK3R1, FLNB, SLMAP, GAN, EPS15, PPM1D, UGCG, NUP210L, PLXDC2, PGPEP1, PDGFA, KCTD20, TBC1D9, PPDPF, SPPL2A, GPX4, PREPL, ATRNL1, SLC71A2, THRAP3, RAP1A, FAM193A, GDE1,
CS, PTK2, EMP2, UBE2E2, ADIPOR2, LIN52, POC1B, PPP6R2, MRPS21, YIF1B, SMYD3, VCP, PAPOLA, ASTN2, ARF4, PCSK7, IDH2, ATP2C1, SPOPL, THOC7, AKAP9, LRP1B, UBE2Z, ZSWIM5, MRPL13,
RTF1, ST14, VASP, CNKSR3, PPP6R3, DCDC2, AMZ1, LARP4B, UBC, USP32, TMEM87A, SYNGR2, AP2S1, SLC26A2, DSTN, XRN2, ACTR3, UBN2, RAP1B, WNK1, PBX1, ARL6IP1, SNX5, TOB1, TIMP3,
RPS17, QPCTL, PHACTR2, PDLIM5, LYPD6, BMPR1A, ANXA7, NCOA7, PALLD, ARID2, HERC1, BARD1, HERC4, MRPL9, PDS5A, GRID1, SLC2A1, KRCC1, EPB41L1, PDSS2, UBE3A, INVS, ZBTB4, PHKG2, KIF21A,
USP6NL, GLCCI1, NRCAM, CLIC4, H2AC6, PPIA, NFAT5, NRIP1, NAPEPLD, TERF2IP, NUP188, MCFD2, HOOK2, INO80D, GNAS, MACROD2, CKS2, TLE5, ZNF217, NHERF1, ATXN7, ELAPOR1, MARK3, PRUNE1, OCLN,
LDLR, ZNF3, CAMK2D, PPP1CC, GIPC1, KAT6B, STARD13, PHYKPL, RB1, FAM107B, BAZ2B, FIGN, CELSR2, YES1, CHFR, BTAF1, MTHFD1, NUP88, YEATS2, SLC25A13, MSI2, DNMBP, ZSWIM6, YWHAQ, COG7,
WAPL, NCOA3, ERBB4, KAT6A, PSMB5, ETF1, HIF1A, SOS1, GPC6, TASP1, PSMA3, THSD4, SPDEF, FARP1, BCAS2, EEIG1, ZBTB2, ATP5F1E, MRPL3, AFDN, RET, TMCC1, RYBP, CCDC47, ARTN,
MYL6, INSIG1, LMBR1, WDR26, PHC3, SCFD2, PARD6B, PAFAH1B2, PGR, ATXN7L1, TRPS1, LRCH1, PAN3, NAA50, CSDE1, AFF1, RAB31, HELLS, NOL10, LRCH3, ZCCHC7, NFIB, MED13, CNOT6, PPCDC,
CC2D1A, CKAP4, TTLL10, EHBP1, CEP350, GNL1, RNASE3, TMED8, CBFA2T2, LOC102724023, ACIN1, R3HDM1, EIF5AL1, TRA2A, ESR1, PLIN3, PTBP2, NEDD9, ZNRF1, PPP3CA, SNX14, ADAMTS19, ATRX, IQCN

Down-regulated or lower (499):
RPL18A, CSTPP1, RAI1, USP15, BST2, ZDHHC17, LGALS3BP, TFF3, PPM1H, RIMS2, WDR11, KCNK6, RPL37, EIF5B, TMEM164, RHOBTB3, PNISR, NUP155, ASAP1, ATP2B1, PHF14, ENO1, MAP3K5, FANCC, STK24,
SNX29, PPP2R5C, BCAS4, ZRANB3, GLG1, DEPDC5, ZFHX3, OAS3, PATZ1, SVIL, HNRNPU, PTPRK, SYT1, GATAD2A, MYO6, NPAS3, CKAP5, DENND1A, COL5A1, PLXNA3, RNF213, ASCC3, DYNC1LI1, MYO16, DAXX,
PIGB, NCOA2, APBB2, TAF2, IER3, STAM2, ACTG1, SMAD3, CANX, CAPZA1, TCF25, PKP4, PSMD5, LGALS3, STAT1, PPM1E, ARHGAP35, RPS11, TMEM150C, EPHA4, ITGB1, EEA1, FAM222B, MLLT3, RPS16,
RPL6, PPP1R12A, CMYA5, SPAG9, TMEM178B, ANKS1B, PRR11, NRP1, CHD4, ZNF609, SAMD9, TRMT112, CYRIB, TUFM, SLCO3A1, ZCCHC14, ELOVL6, DICER1, UBE2G2, KAZN, PACS2, IFI6, UBE4B, ITCH, TPR,
H2AX, ARPC2, HLCS, LNPEP, IQANK1, GPATCH8, GALNT2, TSEN2, YWHAE, BRD4, MRTFA, NDUFB2, RPL30, TOP2A, SSR2, GTF3C1, PRPF3, CCDC125, TOP6BL, INPP4B, COX8A, ANKRD11, SLX4IP, IVD, CCNB1IP1,
SCARB2, SUMF2, DDX18, SLC19A1, ARHGAP11B, ST8SIA4, MBTPS1, PSD3, STRN, RBL1, ZKSCAN1, CELSR1, MORF4L1, MAPKAP1, DIDO1, HERC6, LATS1, SHISA9, TERF1, P4HB, TBCD, WIPI2, MLEC, GPCPD1, RPS8,
ESRP1, RHOD, ASXL1, AGR2, SEC13, TMTC2, CENPE, SLC6A14, EPN2, SPG11, ABCC5, DLG5, PPA2, RPAP2, NAA15, ESD, DSCAM, AMBRA1, TPST1, ZC3H14, BAZ1A, RORA, ANXA2, FXYD3, LIN54,
CARMIL1, HACD2, VPS54, SYDE2, RPS27, PRRC2C, WDR73, ARHGAP12, RPS25, DSG2, SIGIRR, ERC2, PCLO, ZZZ3, UVRAG, NUP210, PPP5C, GPATCH2, FBXL17, RAD51B, MUC5B, RPL29, RAPGEF1, RPSA, VPS53,
GTF2IRD1, GRINA, NCKAP5, GAPDH, ABCA5, PRKDC, EPB41L5, TAOK1, SMC4, DAND5, UBE2N, VPS72, MAP3K20, ANP32A, TPD52, PLK2, BMP7, DGKZ, TPT1, EGFL7, BAZ1B, GSE1, CTSD, GMDS, DYNC1H1,
KIAA1671, MED13L, KRT80, STRBP, PMP22, WNT7B, HIPK2, SYMPK, CASK, SIN3A, CYP20A1, MAP4, CDK13, BCAR3, BBX, SHANK2, RAB1A, RPS6, RPS3, DLG1, RPS2, ZMYND11, SLC4A7, FLII, RBM25,
RPL14, ABCA12, SECISBP2, BCL2, GNGT1, GON4L, LDLRAD4, TMSB10, RPL4, UBTF, POLK, TRIM66, COX5A, MKI67, CCSER2, SRGAP1, MAP3K1, TP53, TBL1XR1, IFITM3, SIL1, RPS9, LHPP, SETX, PSME2,
RIGI, IGF1R, MB21D2, TUBB, MAST4, WDPCP, H3-3B, MTHFD1L, FNBP1, SP100, VDAC2, TRAPPC9, HNRNPD, PRKCE, LPP, CLDN4, PIEZO1, ANK3, NEO1, PARN, TMED3, ITGB4, DDX24, RPL3, RPLP0,
PARP9, EIF4G3, AREG, HLA-E, TATDN1, METAP2, RUFY1, MIDN, PRRC2B, FAM120B, SIPA1L1, TAF1, DDX17, TAF15, PRKAR2A, PARP14, GLB1, CYP1B1, RTN4, DIP2A, PROC, CNOT4, ATP5MF, RBBP6, PHLPP1,
LONRF2, NEBL, SERPINA2, PPP2R5E, BTBD7, RPL8, ADAR, CRTC3, GPBP1, DDX6, EIF2AK2, STAU1, IFI27, HM13, SLC7A2, SETD5, TAOK3, RPL15, FARS2, SEC16A, STARD10, SYNE2, TRIM56, HS6ST3, PXDN,
RALY, NSMCE2, MED15, DENND4C, PDE4D, EIF4G1, EPS15L1, TUG1, RNF216, CCND1, MYO1B, VPS35, MCM4, TAPBP, PLXNA4, CHD6, EPCAM, PPIB, PLCB1, SPTBN1, SEMA3C, NIPBL, SAP130, KMT2C, ECE1,
H2AJ, CST3, SEC61A1, RPS10, ITGAV, HDGF, ISG15, RPS12, COPS6, CD59, MED12L, B3GAT3, LLGL2, RPLP2, BDP1, TANC2, FZD6, RSF1, TRIM25, MEF2A, TNPO1, LRPPRC, SEMA4B, TXN2, RUNX1,
SMIM44, TUBD1, XPO1, TMEM184C, MALRD1, ITGB6, MRTFB, PRPF8, HNRNPK, EXT1, MTCL2, AP2M1, FOXP1, SUPT16H, SUPT5H, RNF115, RPS18, SPTLC1, DTNB, SLC43A2, PDXK, RPL11, RPL28, KMT2A, PABPC1,
KYNU, GABPB2, SEPTIN9, ATAD2, SETD2, FLNA, HSPA5, RPLP1, EPC2, EIF3I, ASPM, NOP56, EVL, PRIM2, RACK1, PKM, TMEM245, VAPB, VKORC1L1, TENT5A, COL18A1, OSBPL2, NIN, CALR, ATXN2,
TFF1, RFC2, KIF13A, DOCK6, DNAAF9, UQCRC2, XBP1, PTPN4, GAPVD1, HELZ2, SCMH1, TRIM14, PHF12, SURF4, TMEM131, SRSF11, TOMM20, ADGRG6, ITGB5, NAALADL2, PTGFRN, AUTS2, SUMO2, DTNA, XPO7,
PDIA4, ARIH1, PMEPA1, DHX30, SEPTIN7, CCNI, THEM4, COX6C, LIN7A, SYTL2, VAPA, ATP9A, TASOR, WARS1, PFN1, DHRS7B, AGAP1, USP25, POM121C, BCL9L, VPS13C, ZMYND8, PLEC, KIAA0319L
